# BRD-A17448384_beclomethasone_VCAP_24.0_h_10.0_um

Organism: Homo sapiens
Source: Harmonizome dataset LINCS L1000 CMAP Signatures of Differentially Expressed Genes for Small Molecules
Set type: small molecule perturbation
Association: gene-small molecule associations by differential expression of gene following small molecule perturbation
Measurement: gene expression by L1000 assay

Increased expression (19):
- 1060P11.3
- ZBTB16 (zinc finger and BTB domain containing 16)
- CRYM (crystallin mu)
- CD44 (CD44 molecule (IN blood group))
- SLC39A8 (solute carrier family 39 member 8)
- CXCL14 (C-X-C motif chemokine ligand 14)
- VCAN (versican)
- SLC1A1 (solute carrier family 1 member 1)
- HSPA2 (heat shock protein family A (Hsp70) member 2)
- ZBTB18 (zinc finger and BTB domain containing 18)
- PDZRN3 (PDZ domain containing ring finger 3)
- TM7SF2 (transmembrane 7 superfamily member 2)
- SERPINA1 (serpin family A member 1)
- FGFR3 (fibroblast growth factor receptor 3)
- TFPI2 (tissue factor pathway inhibitor 2)
- PLK1 (polo like kinase 1)
- NT5E (5'-nucleotidase ecto)
- WNT5A (Wnt family member 5A)
- SLC19A2 (solute carrier family 19 member 2)

Decreased expression (19):
- ALOX5AP (arachidonate 5-lipoxygenase activating protein)
- AMIGO2 (adhesion molecule with Ig like domain 2)
- CD24 (CD24 molecule)
- CD69 (CD69 molecule)
- CHIC2 (cysteine rich hydrophobic domain 2)
- CLEC2B (C-type lectin domain family 2 member B)
- CXCL13 (C-X-C motif chemokine ligand 13)
- EGR2 (early growth response 2)
- G0S2 (G0/G1 switch 2)
- GATA6 (GATA binding protein 6)
- MCM3 (minichromosome maintenance complex component 3)
- NEFH (neurofilament heavy chain)
- PRDX2 (peroxiredoxin 2)
- PTGIS (prostaglandin I2 synthase)
- SULF1 (sulfatase 1)
- TIMP3 (TIMP metallopeptidase inhibitor 3)
- TMEM165 (transmembrane protein 165)
- TYMS (thymidylate synthetase)
- WWTR1 (WW domain containing transcription regulator 1)
